Positive regulators of NFkB signaling pathway in HEK-293, Interleukin-1 β 0.003 ng/mL
Homo sapiens, BioGRID ORCS

Cells with low reporter expression should be those in which the sgRNA targeted an activator of the NFkB pathway.

Cells: HEK-293 (Embryonic Kidney Cell Line)
Setup: Ligand Exposure, 8 Days, Interleukin-1 β 0.003 ng/mL
Phenotype: regulation of signal transduction phenotype
Library: CRISPRn (Zavolan, 2017) (CRISPRn, knockout, Cas9)
Format: Pool, phenotype screen
Genes scored: 18671
Analysis: RSA
Hit criterion: Score.1 (Log10 (p-value)) < -4.0
Study: Riba A (2017), PMID 28215525

Hits (319):
RELA, ING2, IL1R1, INTS6, CHUK, SYVN1, IKBKB, FBXW7, IKBKG, IL1RAP, SLC39A7, CHD8, FBXW11, KDM2A, MAP3K7, MYD88, INTS12, API5, SCAF8, HNRNPD, CNOT9, TBL1XR1, ARMC5, ARHGAP1, ZEB2,
TMED10, MAU2, IRAK4, PACSIN3, CDC42, AMBRA1, CMIP, IRAK1, ARFGAP2, CATSPERZ, SEC63, OR5A2, TFAP4, FANCF, TIGD3, SLC22A20P, DAGLA, CTDSPL2, EP300, KCNK4, SKIC8, NUDT22, ATG2A, TP53, ACTB,
VEGFB, PYGM, RSF1, F2, GABPA, RPRD2, SCGB1D2, HSPA13, PLAAT4, EED, KBTBD4, CNIH2, TMEM216, FKBP2, REST, ASXL1, DPF2, MTA2, CHRM4, EZH2, FZR1, TMED2, SLC22A11, PCNX3, SIN3A,
KMT2A, AHNAK, PPP2R3C, CELF1, NAA15, G3BP1, SLC22A10, ELAVL1, MYBPC3, QKI, KCMF1, MACROD1, ARID4B, MPEG1, TTC17, NFKBIA, ZNRD2, PPP1R14B, XRCC5, BRD1, PABPN1, RCOR2, SLC25A45, SMG7, EHD1,
ATL3, NAALADL1, INIP, RAPSN, RPRD1B, ZNHIT2, ACTG1, INTS8, PRG3, FOXC1, SMC1A, ALKBH3, STAG1, UBXN1, OR4C6, TXNRD1, MNT, PRKDC, SNX15, CNBP, HSD17B12, OSTC, CDC42EP2, ACTR2, RBM17,
STIP1, FRMD8, DENR, RB1, SRP72, GNG3, ROM1, MAP3K11, RNF31, MRPL49, ALX4, SIPA1, G6PD, ALG12, OR5B21, LIN37, ALG9, OR9Q2, TMEM258, TTC9C, CATSPERH, FOLH1, CHD2, MCRS1, TBCK,
DDB2, CCNL1, ZFP36L2, ZNF408, MDK, LPXN, LTBP3, OR4S1, EXT2, ZBTB11, SLC33A1, NR1H3, EEFSEC, SCGB2A2, NCOR1, DNAJC13, SAP130, SPI1, HNRNPK, KANSL1, NIPBL, VWCE, GABPB1, RBFOX2, TSC22D2,
FGA, ADAT3, RIC8A, OR5AN1, GANAB, GPHA2, SEC61A1, TM2D2, WDR83, HNRNPUL2, SIAH1, MSL2, OR9I1, OR4D6, HIRA, BATF2, CCDC88B, SMG9, HECTD1, FADS2, EEF1G, WDR20, BRD2, ANG, MS4A2,
RHOA, LEO1, PDGFRA, ACP2, SLC35C1, PALLD, PLCB3, DNAJB11, SMTNL1, CCS, LRP4, INTS1, CSKMT, BAD, STEEP1, CEP57, RXFP1, MAPK8IP1, STX3, SPCS3, GLRA3, SLC3A2, BEST1, HSP90B1, FERMT3,
CCNT1, EHBP1L1, DNAJC4, ADH6, LGR4, JADE1, MS4A14, TRAF6, ACTR6, MBNL1, DNAJC17, NPHP3, CARS1, RAG1, OR10V1, NPNT, RCE1, MAP4K2, CISD2, CNNM3, NEU3, SEPSECS, RRH, COMMD2, PDCD10,
PRAMEF10, ZBTB7A, TRPT1, RPS6KA4, SCGB1D1, OTUD5, CPSF1, FAM89B, CD6, CAMK2D, ALG2, SLC35G2, SAC3D1, RHO, CCNB1IP1, SCGB2A1, INTS6L, ELF2, NUMA1, AGBL2, ZNF445, PRDM11, ZDHHC24, ANXA5, RBM7,
TRIM14, ALG13, SEC31A, FAM180B, MYRF, ELF5, RASGRP2, SGMS2, EPGN, SCGB1A1, CMTR2, MS4A12, SAP30, SLC22A6, CABIN1, SCYL1, PGM2L1, YJU2B, UBE2T, ALKBH8, TMEM223, SDHAF2, PATZ1, SLC22A12, PABPC4L,
YAP1, TRIP12, MS4A6E, PRSS48, TPBGL, TMEM126A, BCR, BBS7, IWS1, BRMS1, CTSF, RNF126, MGLL, TCN1, SHROOM3, EPHB3, CDC42BPG, CTNND1, NRXN2
